Organism: Mus musculus
Source: Enrichr library RNAseq Automatic GEO Signatures Mouse
Set type: genes differentially expressed between conditions of a GEO RNA-seq study

Up-regulated or higher (250):
Nnt Vopp1 Ca4 Morc4 Ccdc25 Zfp507 Gripap1 Llph 2810021J22Rik Igf2bp3 Klf14 Gsn Adcyap1r1 B3gnt7 Raet1e Ndufs8 Zbtb24 8030474K03Rik Pdhb Me1 Vdac1 Tpd52 Cgnl1 Chchd5 Duox2
Cd40 Rpl21 Cers6 Nopchap1 Fabp5 Fmo1 Kctd6 Morf4l2 Rhox9 Skp1 Ythdf3 Igf2bp2 Zfp512 Zfp623 Eno1 Pex2 G430049J08Rik Arhgef5 Pcdhgb6 Zfp984 Lss Vcan Arhgef6 Pth1r Sptbn1
Trim9 Dcaf12l1 Insm1 Ccdc93 Taf7l Higd1a Gabarapl1 Zfp991 Amotl1 Pim2 Cdk6 Gm10443 Impa1 Esd St6galnac6 Sh2d5 Elf5 Tdrd5 Bcl2l1 Srsf7 Ca2 Sin3b GM9864 Akain1 Mrpl11
Dusp5 Spty2d1 Shroom1 Id1 Hltf Plcxd2 Amot Miip Actr2 Kcnab3 Mpped2 Cyp51 Prr13 Zic5 Selenow E2f5 Hps3 Ppm1d Atxn7l1 Tuba4a Rpl26 Tmem97 Tmem181b-ps Vcl Cd84
Sar1b Thap6 Tcf24 Kdr Lrp5 Grpel2 Ugp2 Gdf6 Fndc3c1 Dnajb6 Frrs1 Carnmt1 Ston1 Lhx6 Aamdc Faxc Cbx6 Adra2b Arpin H2-Ab1 Tmem181a Mrps28 Uqcrq Ypel5 Ctsb
Krt7 Tmed9 Six1 Arpc5l Rnf130 Egfr B4galnt3 Mest Dsp Gm15446 Chmp4c Gsto1 Ccdc9b Ctsc Tpcn1 Selenoh Ube2l6 Hand1 Cd59b Pmaip1 Rhox5 Cltb Pdk1 Nr0b1 Serpinb9b
Anxa1 L1cam Uhmk1 Glul Peg12 Sema7a Creb3l2 Tinagl1 Fundc2 Slf2 9530068E07Rik Serinc2 Gas7 Hmga2 Rpl15 Kdelr3 Slc30a3 Paip1 Nptxr Krt14 Sgk3 Gng12 Ppp1r3e Cers2 Atp6v1e1
C1qtnf6 Gm14300 Adamts7 Tfpi Mid2 Lrrcc1 S100a6 Il17rd Nbl1 Hspa8 Cdh1 Cfl2 Gnaq Tmem144 Ldhb Kpna2 Sox4 Trpv2 Abracl Msmo1 Cd164 Gcnt1 Siah2 Rpl3 Mmp28
Dlg3 Rhox6 Gata3os Ccdc117 Pip4k2a Pcdhgc3 Lgals3 Csf1r Sgip1 Tsku Man2b1 Sdcbp Mmp9 Mpzl1 Dock11 Cald1 Rpl29 Rnasek Pou3f1 Bclaf3 Nabp1 Nanos1 Tmem59l Rhox4g Nup62cl
Rbis Tomm5 Ttyh3 Gm4779 Itgb1 Canx Ndufb2 Atl3 Ykt6 Fam43b Prex2 Zbtb33 Sack1g Mid1 Clic5 Crot Rpl15-ps3 Mtfr1 Srxn1 Gm8113 Als2cl Hspe1 Cd82 Ccdc77 Adam19

Down-regulated or lower (250):
4833420G17Rik, A530016L24Rik, Abca3, Abcc8, Actn3, Actr3-ps, Adck5, Adcy1, Ago1, Aifm3, Akap1, Alcam, Alpl, Amd2, Amt, Anapc5, Ankrd6, Hap1, Arid1a, Arid2, Arrdc3, Atxn7l3, AU022252, B3galnt1, BC002163,
BC030867, Bend4, Brd1, Brip1, Camkv, Casc3, Cbarp, Ccdc106, Ccdc150, Ccdc40, Ccdc47, Ccnb1ip1, Cfap20dc, Chmp6, Cisd3, Clcn2, Clcn6, Cnst, Coil, Col6a2, Coxfa4l3, Cptp, Csmd2, Cstf3, Ctdsp2,
Ddx42, Depdc7, Dglucy, Dhx40, Diaph3, Dnmt3a, Dnmt3b, Dtx3, Dzip1l, Dzip3, Efcab7, Eif1, Eif2d, Eif4g3, Eme1, Eno1b, Eps15, Erbb2, Esr1, Erf, Evc, Evc2, Fam53b, Fancm, Fcgr3,
Fgfbp1, Frem2, Gata2, Gdf11, Gjb3, Gjb5, Gm10163, Gm10340, Gm10709, Gm11868, GM13225, Gm13841, Gm14584, Gm15459, Gm15772, GM20671, Gm2974, Gm3375, Gm3411, Gm3558, Gm4735, Gm7666, Gm7972, Gm7993, Gm8116,
Gm8210, Gm8494, Gpr146, Gpr153, Gpr179, Grb7, Gys1, H1f10, H1f2, H3f3b, Hdac1-ps, Hexim1, Hip1, Ift74, Inpp5f, Kcp, Kif5c, Kit, Klf12, Kpna2rt, L1td1, Lck, Lmna, Lrpap1, Lrrc45,
Mafg, Magi1, Map3k3, Mapk12, Mapk8ip1, Masp2, Mb21d2, Mbtd1, Med12, Mgarp, Mlh3, Mrpl48-ps, Mthfr, Mtnap1, Mtss2, Mycn, Myocd, Narf, Ncdn, Ndufa12-ps, Nectin1, Nedd4, Nfe2l1, Nlgn2, Cnp,
Nup85, Oplah, Or2t1, Osbpl1a, P4htm, Patz1, Paxip1, Pcgf2, Pcmtd1, Pcsk1n, Pepd, Pip4k2b, Pitpnc1, Plxnd1, Ppa1, Ppp1r9a, Ppp4r1l-ps, Prelid2, Psen2, Pstpip1, Rab11fip3, Rab27a, Rac3, Rara, Raver1,
Rbpj-ps3, Recql4, Reep1, Rex2, Rfx2, Rnf213, Rpl15-ps2, Rpl15-ps6, Rps6kb1, Rptor, Rspry1, Samd14, Scara5, Sccpdh, Scly, Sdk2, Sephs2, Septin9, Serp2, Sesn3, Setbp1, Sh3rf1, Slc12a2, Slc27a3, Slc35d2,
Slc38a4, Slc4a3, Slc5a3, Slc7a7, Smad1, Smarcd1, Smarce1, Smg8, Sorbs3, Sox12, Sox9, Stard3, Stat3, STRA13, Stx1b, Tbc1d16, Tbkbp1, Tead2, Tfcp2l1, Thbs3, Tlk2, Tnrc6c, Top2a, Tppp3, Trim28,
Trim46, Trim47, Tsc22d1, Ttc21b, Ttc3, Ttc39a, Ttyh2, Ubr5, Ucp2, Unk, Usp49, Vcf1, Wbp2, Wdr6, Wdr62, Zdbf2, Zfhx3, Zfp467, Zfp523, Zfp574, Zfp652, Zfp974, Zfp979, Zfp980, Zfp985

Set: Transcriptome Trophoblast Stem Cells GSE97153 1
Study: GSE97153
